Organism: Homo sapiens
Source: Harmonizome dataset NIBR DRUG-seq U2OS MoA Box Gene Expression Profiles
Set type: drug perturbation
Association: gene-drug perturbation associations by differential expression of gene following drug perturbation
Measurement: gene expression by RNA-seq

Increased expression (2):
TMEM258, RPLP2

Decreased expression (1):
RALGAPB

Gene list: BA-02-RG00_0.1uM
Dose=0.1uM (Novartis)
